GENES_CORRELATED_WITH_ERBB3_DEPENDENCY
Homo sapiens, MSigDB 2026.2.Hs, computational perturbation signatures

Genes correlated with the sensitivity to CRISPR knockdown of gene ERBB3. The procedure to generate this gene set is as follows: we began by generating a CRISPR sensitivity vector using the negative relative cell viability readouts from the DepMap CRISPR screen (release 25Q3, Broad Institute) for gene ERBB3. We aligned this dependency data with DepMap global mRNA expression data (CCLE mRNA, release 25Q3), retaining only the 1,106 cell lines present in both datasets. The overlapping samples were randomly partitioned into a Training Set (66%) and a Test Set (34%). Using an information-theoretic association metric, we quantified the association between the CRISPR dependency target and the mRNA expression of every gene in the training set. This process ranked genes based on how closely their expression aligned with the specific gene ERBB3 CRISPR dependency. Subsequently, we performed a gene set optimization procedure. Using varying numbers of the top-ranked genes we constructed candidate gene signatures. We then computed the association of their ssGSEA-derived enrichment scores against the CRISPR target, and identified the gene set size that maximized the association score in the training data. This procedure defined the final genetic perturbation-based gene set for gene ERBB3. Finally, we validated the gene set against the target in the test set to ensure it exceeded a minimum association threshold (0.20).

Members (150):
ABCA12, ABHD4, AFAP1L2, ALS2CL, ANKRD2, ANXA8, ANXA8L1, ARHGEF37, BAG3, BCAM, C1orf116, CAPNS2, CARMIL1, CAV2, CD9, CDH3, CDS1, CELSR1, CGB7, CLCA2, CLDN1, CNOT12, CRYBG2, CTNND1, CTSV,
CXCL16, CYP4B1, CYP4F11, DDR1, DENND2C, DMKN, DSP, EFNA1, EGFR, EPN3, ERBB2, F11R, FANK1, FGFBP1, FGFR3, FOXE1, FRK, FXYD3, FZD6, GBP6, GJB3, GJB5, GPNMB, GPR87, GRAMD2A,
GRB7, GRHL3, GSDMC, HCAR2, HCAR3, HES1, HES2, HOXC13, HSPA1A, HSPB1, IGFL1, IQANK1, IRF6, IRX2, ITGB4, ITGB6, ITPKC, JUP, KCTD11, KIAA1671, KLC3, KLF5, KLK5, KLK7, KRT14,
KRT15, KRT16, KRT4, KRT9, LAMA3, LAMA5, LAMC2, LITAF, LRRC1, LTBR, LY6K, LYPD3, MMRN2, NECTIN4, NHSL3, NKX1-2, NKX2-8, NPBWR1, NTF4, NTN4, OLFML2A, PADI3, PCDH1, PDGFA, PDGFB,
PERP, PKP3, PLCXD2, PPL, PPP1R13L, PPP1R14C, PRODH, PROSER2, PRRG2, PRRG4, RHBDL2, RHOD, RHOV, RIPK4, RNF144B, RNF223, S100A11, S100A2, S1PR5, SACK1H, SDC1, SEMA3F, SERINC2, SFN, SLC34A1,
SLC52A1, SNCG, SSH3, ST6GALNAC2, TACSTD2, TFAP2A, TFAP2C, TINCR, TLCD1, TLR5, TMEM184A, TMEM265, TMEM40, TNFSF10, TNK1, TP63, TPD52L1, TRIM29, TSPAN1, USH1G, VTCN1, WNT3A, WNT4, WNT7B, WNT9A
